Glycyrrhizic acid_SW1417
Homo sapiens, Harmonizome dataset Tahoe Therapeutics Tahoe 100M Perturbation Atlas

Glycyrrhizic acid perturbation in SW1417 cell line (Tahoe Therapeutics)

Set type: drug perturbation
Association: gene-drug perturbation associations by differential expression of gene following drug perturbation
Measurement: gene expression by RNA-seq

Increased expression (100):
- EEF1G (eukaryotic translation elongation factor 1 gamma)
- FLNA (filamin A)
- CCNL1 (cyclin L1)
- SLC2A1 (solute carrier family 2 member 1)
- FTH1 (ferritin heavy chain 1)
- EEF2 (eukaryotic translation elongation factor 2)
- SEMA3B (semaphorin 3B)
- KMT2E (lysine methyltransferase 2E (inactive))
- LENG8 (leukocyte receptor cluster member 8)
- JUP (junction plakoglobin)
- PDIA3 (protein disulfide isomerase family A member 3)
- FXR1 (FMR1 autosomal homolog 1)
- RAD23B (RAD23 nucleotide excision repair protein B)
- MXD1 (MAX dimerization protein 1)
- HSPA8 (heat shock protein family A (Hsp70) member 8)
- KDM6A (lysine demethylase 6A)
- MYH9 (myosin heavy chain 9)
- PKM (pyruvate kinase M1/2)
- EIF4G2 (eukaryotic translation initiation factor 4 gamma 2)
- MAT2A (methionine adenosyltransferase 2A)
- PELI1 (pellino E3 ubiquitin protein ligase 1)
- STT3B (STT3 oligosaccharyltransferase complex catalytic subunit B)
- ITPR3 (inositol 1,4,5-trisphosphate receptor type 3)
- KRT8 (keratin 8)
- OGT (O-linked N-acetylglucosamine (GlcNAc) transferase)
- SLC20A1 (solute carrier family 20 member 1)
- LMTK2 (lemur tail kinase 2)
- FAT1 (FAT atypical cadherin 1)
- CTSA (cathepsin A)
- PLEC (plectin)
- PUM2 (pumilio RNA binding family member 2)
- CNOT1 (CCR4-NOT transcription complex subunit 1)
- LUC7L3 (LUC7 like 3 pre-mRNA splicing factor)
- SPTBN1 (spectrin beta, non-erythrocytic 1)
- CNOT3 (CCR4-NOT transcription complex subunit 3)
- HMGA1 (high mobility group AT-hook 1)
- RPL4 (ribosomal protein L4)
- SF1 (splicing factor 1)
- TGFBI (transforming growth factor beta induced)
- NCKAP1 (NCK associated protein 1)
- L1CAM (L1 cell adhesion molecule)
- MUC13 (mucin 13, cell surface associated)
- B4GALT5 (beta-1,4-galactosyltransferase 5)
- ARHGEF12 (Rho guanine nucleotide exchange factor 12)
- TINAGL1 (tubulointerstitial nephritis antigen like 1)
- RBM33 (RNA binding motif protein 33)
- CAPRIN1 (cell cycle associated protein 1)
- EEF1A1 (eukaryotic translation elongation factor 1 alpha 1)
- DCBLD2 (discoidin, CUB and LCCL domain containing 2)
- FNDC3B (fibronectin type III domain containing 3B)
- AGFG1 (ArfGAP with FG repeats 1)
- SP3 (Sp3 transcription factor)
- MAL2 (mal, T cell differentiation protein 2)
- SMURF1 (SMAD specific E3 ubiquitin protein ligase 1)
- PSME4 (proteasome activator subunit 4)
- PRPF8 (pre-mRNA processing factor 8)
- ZMIZ1 (zinc finger MIZ-type containing 1)
- LRRFIP2 (LRR binding FLII interacting protein 2)
- HOXA3 (homeobox A3)
- PTPN12 (protein tyrosine phosphatase non-receptor type 12)
- BIRC6 (baculoviral IAP repeat containing 6)
- CTNNB1 (catenin beta 1)
- UBE3A (ubiquitin protein ligase E3A)
- TGFBR2 (transforming growth factor beta receptor 2)
- ACTN4 (actinin alpha 4)
- SFPQ (splicing factor proline and glutamine rich)
- PCBP1 (poly(rC) binding protein 1)
- MTMR3 (myotubularin related protein 3)
- MYO18A (myosin XVIIIA)
- ZMIZ2 (zinc finger MIZ-type containing 2)
- GLS2 (glutaminase 2)
- SF3A1 (splicing factor 3a subunit 1)
- GANAB (glucosidase II alpha subunit)
- STIP1 (stress induced phosphoprotein 1)
- USP3 (ubiquitin specific peptidase 3)
- TENT4A (terminal nucleotidyltransferase 4A)
- NFE2L1 (NFE2 like bZIP transcription factor 1)
- YWHAQ (tyrosine 3-monooxygenase/tryptophan 5-monooxygenase activation protein theta)
- ARID1A (AT-rich interaction domain 1A)
- ATL2 (atlastin GTPase 2)
- CAPN5 (calpain 5)
- KRT20 (keratin 20)
- RYK (receptor like tyrosine kinase)
- NONO (non-POU domain containing octamer binding)
- KCMF1 (potassium channel modulatory factor 1)
- CNNM4 (cyclin and CBS domain divalent metal cation transport mediator 4)
- H2AC6 (H2A clustered histone 6)
- RBM4 (RNA binding motif protein 4)
- PTBP1 (polypyrimidine tract binding protein 1)
- MYC (MYC proto-oncogene, bHLH transcription factor)
- ELMO2 (engulfment and cell motility 2)
- KRT80 (keratin 80)
- ELF3 (E74 like ETS transcription factor 3)
- YTHDF3 (YTH N6-methyladenosine RNA binding protein F3)
- SND1 (staphylococcal nuclease and tudor domain containing 1)
- NUAK2 (NUAK family kinase 2)
- CNOT4 (CCR4-NOT transcription complex subunit 4)
- GSE1 (Gse1 coiled-coil protein)
- NGFR (nerve growth factor receptor)
- TAB2 (TGF-beta activated kinase 1 (MAP3K7) binding protein 2)

Decreased expression (100):
- FTL (ferritin light chain)
- PTMA (prothymosin alpha)
- TMSB10 (thymosin beta 10)
- TPT1 (tumor protein, translationally-controlled 1)
- RPS6 (ribosomal protein S6)
- ARL6IP1 (ARL6 interacting reticulophagy regulator 1)
- EZR (ezrin)
- CALM2 (calmodulin 2)
- LOC102724023 (glutamine amidotransferase class 1 domain containing 3B)
- RPL12 (ribosomal protein L12)
- HSPA5 (heat shock protein family A (Hsp70) member 5)
- RPL35A (ribosomal protein L35a)
- RPLP1 (ribosomal protein lateral stalk subunit P1)
- EPCAM (epithelial cell adhesion molecule)
- GOLGA4 (golgin A4)
- IMMP2L (inner mitochondrial membrane peptidase subunit 2)
- RPL31 (ribosomal protein L31)
- RPS24 (ribosomal protein S24)
- RPL23 (ribosomal protein L23)
- HSP90AB1 (heat shock protein 90 alpha family class B member 1)
- RPS3 (ribosomal protein S3)
- RPL19 (ribosomal protein L19)
- EIF1 (eukaryotic translation initiation factor 1)
- YWHAB (tyrosine 3-monooxygenase/tryptophan 5-monooxygenase activation protein beta)
- RPLP2 (ribosomal protein lateral stalk subunit P2)
- RPL32 (ribosomal protein L32)
- PPDPF (pancreatic progenitor cell differentiation and proliferation factor)
- RPS5 (ribosomal protein S5)
- IER3 (immediate early response 3)
- AHNAK (AHNAK nucleoprotein)
- EHBP1 (EH domain binding protein 1)
- GNAS (GNAS complex locus)
- RPS8 (ribosomal protein S8)
- S100A10 (S100 calcium binding protein A10)
- CANX (calnexin)
- RPS21 (ribosomal protein S21)
- TPM4 (tropomyosin 4)
- NPM1 (nucleophosmin 1)
- GAPDH (glyceraldehyde-3-phosphate dehydrogenase)
- RPS27A (ribosomal protein S27a)
- STAU1 (staufen double-stranded RNA binding protein 1)
- RPS13 (ribosomal protein S13)
- RPS12 (ribosomal protein S12)
- RPL37A (ribosomal protein L37a)
- RPL28 (ribosomal protein L28)
- STAT1 (signal transducer and activator of transcription 1)
- MAML2 (mastermind like transcriptional coactivator 2)
- RPL34 (ribosomal protein L34)
- RPS19 (ribosomal protein S19)
- PARP14 (poly(ADP-ribose) polymerase family member 14)
- RPS25 (ribosomal protein S25)
- CST3 (cystatin C)
- TMSB4X (thymosin beta 4 X-linked)
- RPL26 (ribosomal protein L26)
- PRRC2C (proline rich coiled-coil 2C)
- ANKHD1 (ankyrin repeat and KH domain containing 1)
- BBX (BBX high mobility group box domain containing)
- CALM1 (calmodulin 1)
- VCL (vinculin)
- ZBTB20 (zinc finger and BTB domain containing 20)
- NCEH1 (neutral cholesterol ester hydrolase 1)
- SYNE2 (spectrin repeat containing nuclear envelope protein 2)
- B2M (beta-2-microglobulin)
- PSMA7 (proteasome 20S subunit alpha 7)
- EIF2AK2 (eukaryotic translation initiation factor 2 alpha kinase 2)
- HSPA9 (heat shock protein family A (Hsp70) member 9)
- PERP (p53 apoptosis effector related to PMP22)
- FRMD5 (FERM domain containing 5)
- RPL36A (ribosomal protein L36a)
- DLG1 (discs large MAGUK scaffold protein 1)
- RPL8 (ribosomal protein L8)
- P4HA1 (prolyl 4-hydroxylase subunit alpha 1)
- PRELID2 (PRELI domain containing 2)
- RPLP0 (ribosomal protein lateral stalk subunit P0)
- IFRD1 (interferon related developmental regulator 1)
- SF3B2 (splicing factor 3b subunit 2)
- NUCKS1 (nuclear casein kinase and cyclin dependent kinase substrate 1)
- EIF2S2 (eukaryotic translation initiation factor 2 subunit beta)
- SLC12A2 (solute carrier family 12 member 2)
- ZMYND8 (zinc finger MYND-type containing 8)
- RPS14 (ribosomal protein S14)
- CDC42BPA (CDC42 binding protein kinase alpha)
- YBX1 (Y-box binding protein 1)
- RPS17 (ribosomal protein S17)
- AKAP12 (A-kinase anchoring protein 12)
- RSL1D1 (ribosomal L1 domain containing 1)
- SLC38A1 (solute carrier family 38 member 1)
- GARS1 (glycyl-tRNA synthetase 1)
- S100A9 (S100 calcium binding protein A9)
- LARS1 (leucyl-tRNA synthetase 1)
- CDK13 (cyclin dependent kinase 13)
- PATJ (PATJ crumbs cell polarity complex component)
- CBX3 (chromobox 3)
- RPL18 (ribosomal protein L18)
- KTN1 (kinectin 1)
- HSP90B1 (heat shock protein 90 beta family member 1)
- GOLGB1 (golgin B1)
- GSTP1 (glutathione S-transferase pi 1)
- RPL7A (ribosomal protein L7a)
- HSPD1 (heat shock protein family D (Hsp60) member 1)
